# Characterization Lv Nppb Ko GSE128196 1

Organism: Mus musculus
Source: Enrichr library RNAseq Automatic GEO Signatures Mouse
Set type: genes differentially expressed between conditions of a GEO RNA-seq study

Up-regulated or higher (250):
1700066M21Rik, Actr3, Adam17, Adcy1, Adora3, Akirin1, Alas1, Alkbh4, Ankrd28, Arf6, Armc1, Arpc1b, Asah1, Atg3, B3galnt2, Bag2, Baz1a, Bcas2, Bcl2, Bnip2, Bpnt1, CAAA01147332.1, Calm2, Cav3, Ccdc120,
Ccdc43, Ccdc82, Cd68, Cdca4, Cdk1, Cdk17, Cfl1, Chek1, Clcn6, Cnn2, Cnn3, Cntrl, Cop1, Cox6c2, Ctps1, Cyfip2, Cyrib, D7Ertd443e, Dcp2, Dcun1d1, Ddah2, Ddx19b, Ddx3y, Degs1, Dnajb13,
Dnajc5, Dnm1l, Eef1e1, Eif1a, Eif1ad, Eif2s2, Elavl1, Ergic2, Evi2a, Fam133b, Fam135a, Fam177a, Far1, Fat1, Flna, Frem2, Frey1, G0s2, Galns, Galnt16, Galnt2, Gm10052, Gm10123, GM10719, GM11518,
Gm12734, Gm13597, Gm14749, Gm15333, Gm15481, Gm17538, Gm20775, Gm2237, Gm2316, Gm7809, Gm9794, Golga1, Gopc, Gpbp1, Gramd1c, H2-K1, H2-Q1, H2-Q4, H4c3, Hacd1, Hacd4, Hand2, Hk1, Jam3, Khdrbs1,
Kif5b, Kifc1, Klhl4, Lama4, Larp1b, Lilrb4a, Lipo3, Lmcd1, Lmna, Lrrc8b, Megf6, Mgat4a, Mgl2, Mis12, Mix23, Atr, Mocs2, Mphosph6, Mrc1, Mrip-ps, Mrpl18, Mrpl40, Mrps34, Mrto4, Msantd4,
Myh11, Myo5a, Naa40, Nae1, Napb, Nav3, Nin, Nppa, Nr2f6, Nr5a2, Nrn1, Nrp1, Nsmce3, Nudt4, Nup50, Pah, Papln, Pcdhb19, Pcdhb6, Pcolce2, Pdlim5, Phldb2, Pid1, Pik3r3, Pak1,
Plk4, Popdc1, Ppcs, Ppib, Ppic, Ppp2r2a, Prkcd, Prkcg, Prlr, Prpf40a, Ptpn18, Ptpra, Ptrh1, Purb, Pwwp3b, Rab21, Rad51ap1, Rala, Ralb, Rap2c, Rbm15b, Rcn1, Rest, Rev3l, Rhox8,
Rmp24, Rnf128, Rpl3, Rps12-ps3, Rps13, Rps23, Rps6ka4, Rps6kb1, Rps7-ps3, Rras2, Rwdd4a, S100a6, Scd2, Selenof, Septin10, Sgk1, Sh3bgrl, Siral2, Slc30a7, Slc4a7, Slc68a1, Smad2, Smarca5-ps, Smim11, Snai1,
Sos1, Sp3, Spata24, Spats2, Spopl, Srp54a, Srp54b, Stc1, Rp2, Styx, Tanc2, Tank, Tbc1d2, Tbl2, Tfrc, Thumpd3, Timm23, Tmem128, Tmx2, Tmx3, Tnfaip8l1, Topbp1, Lcp1, Tpbg, Traf3,
Trim26, Trip11, Trps1, Tspan6, Tuba8, Tubb4b, Twf1, Uba3, Ube2f, Uck2, Uqcc3, Usp25, Vav3, Vcan, Wdr1, Zbed6, Zc3h15, Zdhhc24, Zfp268, Zfp442, Zfp593os, Zfp90, Zfp960, Zfp992, Zyg11b

Down-regulated or lower (250):
Tacc2, Gm13288, Cpsf1, Pnpla7, Akr7a5, Hcfc1, mt-Nd4, Kcnv2, St8sia1, Tslp, Anxa11, Tango2, Gm29288, H6pd, Zmiz1, Myc, Dhrs3, Pik3ip1, Wdr81, Irx2, Gm9881, Prr12, Grk1, Fbxo32, Khnyn,
Pagr1b, Gm15725, Szt2, Sh3d19, Pck1, Mrpl10, Dusp18, Pank1, Gm9726, Vamp8, Rere, Slc25a33, Nxpe3, Glns-ps1, Tmem164, Npc1, Crebbp, Map1lc3a, Rap1gap, Mief2, Adamtsl4, Pcmtd2, Rpgrip1, Cpt2, Pdk4,
Zer1, Gli2, Pim3, Tmem144, Prickle3, Selenbp1, Ptpn3, Nppb, Mlxipl, Xlr3a, Whamm, Shb, Ctdsp1, Pick1, Phospho1, 4930518I15Rik, Crp, Calr3, AI429214, Xpc, Cdan1, Mef2d, Apod, Anapc2, Oplah,
Ubr2, Flcn, Ppargc1a, Coro6, Gpam, Tns1, Glul, Epas1, Foxk1, Slc38a3, Msl3, Psme2b, Crat, Zfp874b, Leng8, Themis, Sqstm1, Bag3, Clcn3, Klhl33, Sesn1, Ccdc62, Gm15387, Tbc1d10c, Plekhg3,
Shld1, Setd1b, Bicra, Slc27a1, Pdk2, RP23-385G14.1, Nipal3, Hrk, Pdzrn3, D630003M21Rik, Lca5l, Ackr3, Gm8783, Rasal3, Kcnc1, BC025920, Kmt2d, Mnt, Tmem265, A930018M24Rik, Zfp825, Bst1, Kansl2, Obscn, Ucp3,
Nfix, Fbrsl1, Cnnm3, Ncor2, Selenok-ps8, Sft2d3, Acsf2, Anapc11, Retsat, Anp32b, Plekhm2, Cox6a2, Ripor1, Atg13, Kmt2a, Synpo, Myrf, Abtb1, Fam13a, Hdac4, Rarb, Bach1, Adcy6, Gm15801, Fbxo31,
D2hgdh, Fitm1, Gabarapl1, Hgs, Rgma, Cpt1a, Igfbp3, Ubald1, Hipk2, Nfic, Gm17083, Teddm2, Dhx37, Klhl38, Gm6206, Rfx1, Gigyf1, Casz1, Osgin1, Sbk3, Adra1a, Hrct1, Tcta, Rab11b, Polr3h,
Acacb, Tom1l2, Slc44a3, Plin4, Tmem94, Cpeb3, Slc35a2, Chrna10, Gm5620, Zfp459, Nfatc1, Fam149b, Rab3a, Ak1, Smtnl2, Nipal1, Synj2, Mapk1ip1, Mknk2, Rps15a-ps7, Gstz1, Gcnt1, Asb15, Vwa8, Cndp1,
Retreg1, RP23-328F3.4, Ulk1, Herpud1, Crebrf, Pcdhga2, Ppp1r13l, Lrrc8d, Wnk2, Zc3h6, Ddx56, Nub1, Rnf144b, Slc25a34, Erc1, Insig1, Tmem140, Rptor, Gm13071, Kcna7, Zfp1010, B3gnt8, Gm8502, Pced1a, Med25,
Shc4, Ptp4a3, Pfkfb2, E030030I06Rik, Tnxb, Sorbs1, Alkbh2, Slc36a1, Ahdc1, Heyl, Srcap, Clec2i, Kdm4a, Aox1, Hsd3b2, Card10, Rps2-ps11, Tmem186, Slc25a42, Bahcc1, Dop1b, Rpp40, Nampt, Fam193b, Tbc1d17

Study: GSE128196
